# Androstenol

Organism: Homo sapiens
Source: Enrichr library LINCS L1000 Chem Pert Consensus Sigs
Set type: genes differentially expressed after treatment with a drug or compound
Resource: https://maayanlab.cloud/sigcom-lincs/#/Download

Up-regulated or higher (244):
ADO, AEBP1, AHNAK2, AKT3, ALDH1A2, AMMECR1, AOC1, AQP3, ARL3, ARL4A, ARMC1, ARMCX2, ATP2C2, ATP6V1D, BHLHE41, BOP1, CA2, CALD1, CALML4, CANT1, CAPN3, CAPRIN2, CAST, CBFA2T3, CBX1,
CCND2, CCNE2, CD1C, CD200, CD44, CDC25A, CDC45, CEACAM5, CEBPA, CELSR1, CEP55, CFAP298, CHCHD7, CHD7, CHEK2, CHL1, CHMP4A, CLCA1, CLEC11A, CMC2, COG2, COG7, COL10A1, COL16A1, COL4A6,
COPS7A, CPOX, CUX1, CXADR, CXCL14, CXCL5, CYC1, DAAM1, DES, DFFB, DLD, DMD, DONSON, DPY19L1, DUSP2, EFHD2, EMX2, ENO2, EPHB2, ESR1, ESRP1, FABP5, FAM111A, FBP1, FCGBP,
FEN1, FERMT1, FGFR3, FMOD, FOXG1, FRZB, FYB1, GALC, GALNT10, GALNT12, GDF15, GINS2, GNAS, GOLGA8A, GOLGA8H, GOLM1, GPM6A, GREB1, GREM1, GRIA2, GYS1, HEPH, HMG20B, HOXB6, HOXB7,
HOXC10, HOXC6, IGFBP5, IKZF1, INHBA, INTS8, ITM2A, JMJD6, KCNN2, KCTD12, KLK10, KLK11, KLK6, LEF1, LEFTY1, LGR5, LRRC59, LYPD3, MAF, MAGEA12, MAGEA3, MAGEA6, MAN1C1, MAP2K6, MAP7,
MAPKAPK3, MAPKAPK5, MDFIC, MELK, MICALL2, MITF, MKI67, MMP12, MUC16, MUC2, MUC5B, MYB, NCOR2, NDN, NEK2, NR2F1, NRCAM, NUAK1, OLFM4, PACSIN3, PALLD, PARM1, PAXBP1, PCOLCE2, PCP4,
PCSK1, PDLIM3, PDLIM5, PDZRN3, PGAM1, PHLDA2, PKIA, PLAGL1, PLEKHA5, PLN, PLOD2, PMEL, PNMA1, PODXL, POLE2, POP5, PRAME, PRKD3, PTGER4, PTPRN2, PUDP, PUF60, QPCT, RALGAPA1, RAMP1,
RASA4, RASIP1, RBM26, RCAN1, RGS10, RHOBTB3, RPL10, RRM2, RRS1, RUFY3, S100A10, S100A2, S100B, SATB2, SCGB2A1, SCUBE2, SELENOW, SEMA3C, SERPINE2, SFRP4, SLC16A6, SLC20A1, SLC2A10, SLC30A9, SLC39A4,
SLC39A6, SMC1A, SNCAIP, SORD, SORL1, SPAG1, SPINK1, SPINK4, SPINK5, SPRR1A, SPRR1B, SPRR3, TACSTD2, TCFL5, TFF1, TFF3, TGFBI, THOC2, TIAM1, TMEM131, TMEM176A, TMEM176B, TNC, TNNT1, TOP2A,
TRIM36, TRPM4, TSEN2, TSPYL5, TUBB6, TYR, TYRP1, UBAC1, UBE2G2, UGT2B17, UNG, VDR, WASHC4, WDR6, ZC2HC1A, ZDHHC6, ZNF185, ZNF586, ZWINT

Down-regulated or lower (248):
CCL5, ANXA3, LEPROT, DEFB1, EIF5, ADAMTS1, EIF5A, PPBP, PCSK6, CNN3, MCTP1, IL7R, FABP4, TM4SF4, RSL24D1, DYNLT1, KLRK1, LTA4H, CXCL13, SOX9, CHRDL1, FBLN1, ZNF91, ASS1, OSER1,
EIF1AY, S100P, FOXO4, VNN1, RASGRP1, DEFA4, BEX1, PLIN2, RPL14, GRB7, CHIC2, AKR1C2, PNRC1, GZMK, LAMC1, LDOC1, MAB21L1, RSBN1, TSPAN13, SLC16A1, GRK5, B4GALT5, XBP1, STC2, PLPP3,
PLCB1, MTCL1, SV2A, EFNA1, CCNG2, NGRN, IFNGR1, SERPING1, KRT7, CYP4B1, SPRED2, IL18RAP, TXNIP, MAP3K8, TM4SF1, HSPA6, HMGA1, CHI3L1, LMO3, PPA1, PIP, SLPI, G6PD, SELENOP, CXCL9,
PRKAR2B, RIPOR2, SYNGR3, MTCH1, RSL1D1, SRPK1, KYNU, GZMH, UGT2B28, TMEM140, ZNF423, SCARB2, KRT23, ITPR3, CLU, FTH1, ANXA4, IFI30, VAT1, SPTBN1, DNAJC6, ID1, TARBP1, CLC, PDZD2,
SFTPD, ADGRG2, ACKR4, DNAJA3, GNLY, SLC17A5, RAB13, RAD23B, TUBB2B, TFPI, PDE4D, AZGP1, CD55, PRKCZ, MGAM, SPINK2, CD52, GPX3, GZMB, AKR1C3, EIF3L, CXCL10, HSPA13, LPIN1, LAPTM4A,
LBP, CFB, GPX7, UCHL1, SOD2, ABHD4, PRF1, ACYP2, SLC39A14, HERPUD1, LPIN2, ME3, PENK, MAPK13, STK38, EXT1, VTCN1, CIDEC, ELOVL5, EIF2AK3, DNAJB4, MTA1, GDPD5, SCGB1A1, MEIS1,
HLA-E, GPC3, ACAT2, SLC5A6, ATP9A, RPS5, GULP1, RPL26, CYBRD1, HBP1, MCOLN1, UQCC1, ADGRG6, PTGS2, APOA1, FBLN2, EPAS1, APOC3, SOX11, PGC, GABRP, PDZK1IP1, JCHAIN, AHSP, PIK3IP1,
HBB, DAPK1, S100A8, GZMA, GCH1, FGG, NEFM, DEPP1, LIMCH1, KAZN, RBP4, HBD, KDM5D, BZW2, ATP1A1, LMBRD1, ARHGEF5, FBXO21, MAFF, SERPINB1, RND3, CARHSP1, STMN2, FAIM, CHEK1,
AKR1C1, CBS, GABARAPL1, PRR5, ORM1, CLEC2B, IFITM1, CLEC3B, FLRT3, ANGPTL2, SFTPC, S100A9, HYOU1, ITM2B, LBH, CLGN, PDLIM1, TMT1A, OAT, CD8A, GBP2, RNF103, CYB5A, DDIT3, SUPV3L1,
PON3, FASN, BCAT1, LGALS3BP, INHBE, CHAC1, CAVIN2, CEBPB, DHCR24, NEDD9, MGAT4B, ALDH1A1, CLDN7, KRT18, TBC1D9, SV2C, ATF3, STX12, DKK1, SPARCL1, FLOT1, GBP1, FKBP11
